# MCF7 FEDRATINIB 10UM 24H

Organism: Homo sapiens
Source: Enrichr library Sciplex Drug Perturbation Signatures 2025
Set type: genes differentially expressed after treatment with a drug or compound
Resource: https://jaspar.elixir.no/

Up-regulated or higher (500):
TUFT1, RPS9, ERRFI1, PITPNA, MRPL13, CHPF, WDR47, TOB1, UBB, TLE1, THOC2, CAB39, SEC22A, DIPK2A, RAPGEF2, STX12, LIMA1, BRD2, COPB2, SOX4, ADARB1, RALGAPA2, CDK13, LOC112694756, DNAH14,
RB1CC1, CCNG2, PTEN, CBL, SPTBN1, MBOAT1, TTC3, NR3C1, PRKCA, TESK2, DHCR7, RPS6KA5, FOXP1, ABTB2, SECISBP2L, FOXJ3, WDR89, ACAP2, H2BC5, ITM2B, SLC39A6, CCDC47, SEC61A1, NQO1, GIGYF2,
ABHD17C, KDM6A, STK24, TEX14, PPM1E, TRIM36, RERE, WDR70, FNBP1, COX7A2, AGTPBP1, COPA, KDELR2, CTNNA1, DNAJB6, RALGAPA1, LRRFIP1, IFI6, PSME4, ZNF91, DNAJC1, BASP1, RBM4, SREBF1, FAXDC2,
TMTC2, PICALM, MARK3, PDLIM5, GCLC, ENSA, SIPA1L1, RPL18, PDZD8, ETFA, UBE2H, DENND4A, TYW1B, ZCCHC7, EPB41L5, KIDINS220, GOLGA4, ITSN1, PCBP3, GRN, GPHN, ATP8B1, MAP3K3, WIPI1, CEMIP2,
ATP11B, PIK3C2A, SLC43A2, R3HDM1, GOLGB1, PLD3, H3C4, COX6C, FOSL2, RAB11FIP1, PDIA3, LRBA, ATP2A3, PPP1R13B, ST3GAL1, DMXL2, LRCH3, WDR44, RABGAP1, FOXA1, PDE4C, GPR137C, OSBPL8, DPYD, EXT1,
RAD23B, KLHL24, NEDD4L, SESN3, SEC31A, H1-10, MAST4, SERINC5, ZSWIM6, HP1BP3, MAPKAPK2, CNOT4, RABGAP1L, RPL36, USP8, SIK3, HLA-E, WDR73, CLU, ACSL3, SFTPA2, FBXL20, AHI1, JUP, JAK1,
TNRC6C, SLC38A2, MIDEAS, CPLANE1, H3C12, FASN, ITGB5, IRS2, SLC44A1, PCLO, PPFIA1, NR4A1, NFATC3, SRPK2, SRRM2, USP43, TLK2, ERBB4, FBXW11, AKAP13, ATP6V1A, MYO9A, BSG, PTGES2, LUC7L,
LARP4B, BCKDHB, ROCK2, CRK, APMAP, RPL12, GLCE, ELAPOR1, ZMYM5, PHF3, PSEN1, P4HB, ELP2, PAWR, RAB10, SGMS1, PHLDB2, RAB2A, SETD2, UNC13B, PPP2R2A, KANSL1L, CUL3, NFAT5, EPPK1,
FMNL2, CDC42BPB, RPL8, PPP1R2, SSBP2, FARP2, DPY19L1, PCYOX1, RAP1GDS1, RPS6KB1, EEF2, INSIG1, RPS5, RPS20, GSK3B, EEIG2, HECTD4, LARP1B, HERC1, GOLGA2, NCOA3, MANBA, SCD, CHGA, TRPS1,
PAG1, CLEC16A, ZFYVE1, XPR1, BAMBI, RPS3, MAP2K1, TXNDC16, PAPOLA, USP34, OSGIN2, TRIM28, HIPK1, SH3BP5, RPRD1A, MYLIP, TRIM37, USP32, CALM1, MORF4L1, KSR2, MTM1, TRPM7, SLC25A1, THEM4,
MACROD2, ASXL2, RC3H1, DDI2, SQSTM1, H2BC15, CD55, VMP1, ESYT2, AFF1, RNF115, P4HA1, MAN1A1, EML4, PIBF1, PPP3CA, PBX1, VPS13A, FRYL, GPRC5A, RCOR1, HS6ST1, MYO6, GLS2, PCNX4,
GLCCI1, NFKBIZ, ENTPD5, AFTPH, RPLP1, ARL6IP1, TPM4, RNF216, CBFA2T2, EXOC6B, HEATR5A, SVIL, PODXL, TFF1, MDM2, OGA, LRPAP1, CTNND2, ZBTB10, TRIM24, ABHD3, AKAP9, MAP3K8, PRMT2, UBE2B,
IQCN, ITPR2, LDLR, DOP1B, MAPKBP1, PEAK1, DCXR, MAN2A1, CCSER2, UBR4, ZNF654, NEK1, MPP7, TSC22D2, IDI1, PABPC1, INTS8, ADAM10, YIPF5, EVI5, PSD3, H4C8, FGD6, ELF3, MTHFR,
NR4A2, CADM2, ARHGAP12, RNF19A, GRB2, ARIH1, ABCA5, PI4KA, GNAI2, WASHC4, CDC42SE2, SPAG9, VCL, EZR, SCAMP2, LLGL2, TBC1D8, NFE2L2, RAB7A, HSP90B1, DENND5B, TXNRD1, MLPH, INTS6, CCDC186,
APLP2, POLR2A, MAPK8, SQLE, SPOPL, CYP20A1, SLC35F5, EGFL7, ZFAND6, KLF6, WSB1, TMEM120B, ATP5F1B, PDXDC1, NPC2, RBM6, H3-3B, ATP6AP2, RYBP, ZNF124, GNS, NUCB2, SMG1, RAPH1, MED13L,
CALU, YWHAZ, GDF11, ELOVL7, ATP13A3, TMEM165, RBM15, SPTLC2, LARP4, NEDD9, ATP2B1, FTL, MLEC, UBR3, STK40, ATOSA, FAM234A, ERC2, TMEM135, BIRC6, H2BC8, EFR3B, ARID4B, ZSWIM5, DSTN,
FUT8, ARRB1, USP45, DMXL1, PIKFYVE, FOXO3, GATA3, ATP1B3, CHST12, GLG1, STAM2, RTN3, TBC1D9, ITPR1, CD81, TNRC6B, PTTG1IP, MMAB, FTH1, ARL15, H2AC6, PPM1D, PPP1R21, TAF15, TM7SF2,
NUFIP2, LMBR1, MAN1A2, KIAA1958, FAM107B, TRIM33, UBL4A, MYCBP2, RPLP0, CPNE3, ZDHHC7, SMYD3, APPBP2, PNPLA8, RPS6KA2, CNNM4, PIAS1, FAM174B, RACK1, SLC12A2, ABCC5, ZKSCAN1, NR4A3, AFF4, PPP6R3,
WWP1, MINDY2, NBEA, H2BC6, TNRC18, KIF3A, TOR1AIP2, PDE8A, SPIRE1, FRMD5, LITAF, ABHD18, TAOK3, RRBP1, EIF1, TMEM65, MAP3K13, ZBTB11, SKI, RANBP10, SDC4, UBTD2, CHKA, SPIRE2, NCOA1,
EIF2AK3, ZHX3, TMBIM6, PPIB, MYL12B, SPTAN1, EEF1D, RPL28, FNBP4, BZW1, FDFT1, RPS21, CASTOR2, KLHL28, PUM1, KDM5B, HNRNPC, NR6A1, EGLN3, MAP3K9, SKP1, PGRMC2, DTNB, MTMR3, SGPP1

Down-regulated or lower (497):
ABAT, ABCA12, ABHD2, ACTN1, ADAMTS19, ADCY1, ADCY9, ADGRG6, ADIPOR2, AGO2, AGPAT3, AGR2, AHNAK, AMMECR1, AMZ1, ANK3, ANKRD11, ANLN, ANP32B, ANXA2, AP2B1, APBB2, AREG, ARFGEF1, ARHGAP11B,
ARHGAP24, ARHGAP32, ARHGAP35, ARID1A, ARID1B, ARID2, ARID5B, ARSG, ARTN, ASAP2, ASPM, ATAD2, ATAD2B, ATIC, ATP1A4, ATP9A, ATRNL1, ATXN2, BAZ1B, BCAS1, BCAS3, BCL2, BMP7, BMPR2, BPTF,
BRCA1, BRCA2, BRIP1, CA12, CACNG4, CADPS2, CALCR, CALM2, CAMK1D, CAPN1, CAPZB, CARM1, CAV1, CBFA2T3, CBX5, CCDC170, CCND1, CCSER1, CD151, CD63, CDV3, CELSR1, CELSR2, CENPB, CENPE,
CENPF, CENPP, CEP128, CERS2, CFDP1, CHCHD2, CHCHD3, CHD4, CHD9, CLDN4, CMC2, COA1, COL4A5, COX8A, CPA6, CREBBP, CRYBG1, CSDE1, CSE1L, CSTPP1, CTNNA3, CTSD, CUEDC1, CUX1, CXXC5,
CYB561, CYRIB, DAAM1, DCDC2, DDAH1, DDX6, DEK, DENND1A, DGKH, DHDDS, DKK1, DLG1, DLG5, DNAAF9, DNAJC22, DNM2, DNMBP, DNMT1, DOCK1, DOCK6, DSCAM, DSPP, DST, E2F3, ECPAS,
ECT2, EIF2AK2, EIF4B, EIF4G1, ELOF1, ELOVL2, EMCN, EMP2, ENAH, ENO1, EPHA4, EPHA6, EPN2, EPS15L1, ERGIC1, ESR1, ESRP1, EVL, EXOC4, EYA2, FAF1, FAM168A, FANCA, FANCC, FANCI,
FARS2, FBP1, FBXL17, FCHSD2, FDPS, FLNB, FMN1, FREM2, FZR1, GALNT6, GAPDH, GATAD2A, GFRA1, GINS1, GNA14, GNAQ, GNAS, GNGT1, GPC6, GREB1, GRHL2, GSE1, GTF2IRD1, HCFC1, HDAC8,
HDGF, HDGFL3, HECTD1, HECW2, HIP1, HIPK2, HIVEP1, HIVEP3, HMCN1, HMGB1, HNRNPF, HRNR, HS3ST3A1, HSF1, HSP90AB1, HSPA8, HSPB1, HUWE1, IARS1, IFI27, IFITM3, IGFBP4, IGFBP5, IGSF1, IGSF3,
INO80, INPP4B, INVS, IQANK1, IRS1, ITGA2, ITGB4, ITPK1, ITPRID2, ITSN2, JADE2, JAK2, JARID2, JMJD1C, KANSL1, KAT6B, KAZN, KCNK6, KCNMA1, KDELR1, KDM3B, KIAA1671, KIF13A, KIF14, KIF4A,
KMT5B, KNTC1, KPNB1, KRT18, KRT19, KRT8, KYNU, LARGE1, LARP1, LDLRAD4, LEO1, LPCAT1, LRIF1, LRMDA, LRP1B, LY6E, MACF1, MAGI3, MALRD1, MAML3, MAP3K20, MAP3K5, MBNL1, MDN1, MECOM,
MED13, MEIS2, MKI67, MLLT10, MREG, MRTFB, MSH2, MSI2, MTA3, MTCL2, MTHFD1, MTSS1, MUC1, MUC16, MYBL1, MYO19, MYO5C, MYOF, NAALADL2, NALF1, NCAPD2, NCAPG2, NCKAP5, NCOA2, NCOA6,
NECAB1, NF1, NFATC2, NFIB, NHERF1, NHP2, NHS, NHSL1, NIPAL2, NME1, NOTCH3, NPAS3, NR2F2, NRCAM, NRG3, NRIP1, NRP1, NSD1, NTAQ1, NTN1, NUCKS1, NUMA1, NUP155, NUP160, NUP210,
NVL, OPA3, ORAI2, OSBPL9, PA2G4, PACS1, PARD3, PARD6B, PATJ, PBX3, PCDH7, PCM1, PCSK6, PDXK, PFN1, PGR, PHACTR2, PHF14, PITPNC1, PLCB1, PLEKHA6, PLXDC2, PMEPA1, POLA1, POLA2,
POTEF, PPM1G, PPP1CA, PPP2R5E, PRC1, PREX1, PRKCE, PRKDC, PRLR, PRR11, PSMD5, PTDSS1, PTGES3, PTPRA, PTPRF, PTPRK, PTRH2, PUS7, QKI, RAB31, RAB33B, RABL6, RAD51B, RASGRP1, RBBP7,
RBL1, RERG, REV3L, RFWD3, RGS3, RHOBTB3, RHOD, RNASE12, RNF213, RPL13A, RPL19, RPL30, RPL7L1, RPRD2, RPSA, RPTOR, RREB1, RSF1, RSRC1, RTN4RL1, S100A10, SACK1B, SACK1H, SAFB, SAMD1,
SAPCD2, SASH1, SCAPER, SCUBE2, SDC1, SDK1, SEMA3C, SENP6, SEPTIN9, SERPINA3, SERPINH1, SET, SETX, SGCG, SHANK2, SHISA9, SIDT1, SIL1, SKA2, SLC19A1, SLC24A3, SLC25A21, SLC25A43, SLC35E1, SLC37A1,
SLC38A1, SLC44A2, SLC4A10, SLC6A14, SLC7A1, SLCO3A1, SMAD3, SMARCA4, SMARCC1, SMC4, SMIM14, SMIM44, SPIDR, SPTBN2, ST8SIA6, STARD10, STARD13, STC2, SUCLG2, SULF2, SULT2B1, SUMF1, SUMF2, SYCP2, SYT1,
SYT12, SYTL2, TANC2, TBC1D5, TBCA, TBL1X, TBL1XR1, TCERG1, TCF7L2, TENM3, TET2, TET3, TGFB2, THBS1, THOC7, THRB, THSD4, TLK1, TMCC1, TMED8, TMEM164, TMEM63A, TMEM64, TMPO, TMPRSS4,
TMSB4X, TOM1L1, TOM1L2, TOP2A, TOP6BL, TOPBP1, TPD52L1, TPI1, TPX2, TRAF3, TRERF1, TRIM56, TTC28, TTF2, TTLL10, TUBA1B, TUBB, UBE2E1, UBTF, UGDH, UTRN, UVRAG, VAV2, VAV3, VKORC1L1,
VPS13B, VWA8, WDHD1, WWC1, XRCC2, XRCC5, YARS1, YWHAB, ZBTB4, ZDHHC12, ZFP36L1, ZFP36L2, ZFR, ZHX2, ZMYND11, ZMYND8, ZNF217, ZNF609, ZNF710, ZNF804B, ZNRF1, ZZZ3
